Set: bretylium tosilate-5020
Species: Homo sapiens
Database: Enrichr library Old CMAP
Set type: genes differentially expressed after treatment with a drug or compound
Resource: http://www.broadinstitute.org/cmap/

Up-regulated or higher (100):
- MARCHF6
- ADAM22 (ADAM metallopeptidase domain 22)
- AGGF1 (angiogenic factor with G-patch and FHA domains 1)
- AKT2 (AKT serine/threonine kinase 2)
- AP1S1 (adaptor related protein complex 1 subunit sigma 1)
- AP2B1 (adaptor related protein complex 2 subunit beta 1)
- APC (APC regulator of Wnt signaling pathway)
- APP (amyloid beta precursor protein)
- ARHGAP4 (Rho GTPase activating protein 4)
- ATF6B (activating transcription factor 6 beta)
- ATOSB (atos homolog B)
- BAX (BCL2 associated X, apoptosis regulator)
- BHLHE40 (basic helix-loop-helix family member e40)
- BMP8B (bone morphogenetic protein 8b)
- CCDC134 (coiled-coil domain containing 134)
- CCN2 (cellular communication network factor 2)
- CDK19 (cyclin dependent kinase 19)
- CHRNA9 (cholinergic receptor nicotinic alpha 9 subunit)
- CLDN17 (claudin 17)
- CNTN1 (contactin 1)
- COPG2IT1 (COPG2 imprinted transcript 1)
- CPB1 (carboxypeptidase B1)
- CUL7 (cullin 7)
- CYTH1 (cytohesin 1)
- DHRS12 (dehydrogenase/reductase 12)
- DMP1 (dentin matrix acidic phosphoprotein 1)
- DMPK (DM1 protein kinase)
- ELMO1 (engulfment and cell motility 1)
- ERCC2 (ERCC excision repair 2, TFIIH core complex helicase subunit)
- EXOG (exo/endonuclease G)
- EZH1 (enhancer of zeste 1 polycomb repressive complex 2 subunit)
- FAXDC2 (fatty acid hydroxylase domain containing 2)
- FBXO31 (F-box protein 31)
- FFAR2 (free fatty acid receptor 2)
- FKBP10 (FKBP prolyl isomerase 10)
- GLIPR1 (GLI pathogenesis related 1)
- GLRX (glutaredoxin)
- GPR27 (G protein-coupled receptor 27)
- H1-3 (H1.3 linker histone, cluster member)
- H4C5 (H4 clustered histone 5)
- HIPK3 (homeodomain interacting protein kinase 3)
- HIVEP3 (HIVEP zinc finger 3)
- HMGCS1 (3-hydroxy-3-methylglutaryl-CoA synthase 1)
- HNRNPA3P1 (heterogeneous nuclear ribonucleoprotein A3 pseudogene 1)
- ING1 (inhibitor of growth family member 1)
- ING4 (inhibitor of growth family member 4)
- JPT2 (Jupiter microtubule associated homolog 2)
- KCNN1 (potassium calcium-activated channel subfamily N member 1)
- KIFC1 (kinesin family member C1)
- KITLG (KIT ligand)
- KLF6 (KLF transcription factor 6)
- LIN7A (lin-7 cell polarity scaffold A)
- LINC00597 (long independently transcribed non-coding RNA 597)
- LMNB1 (lamin B1)
- LRCH4 (leucine rich repeats and calponin homology domain containing 4)
- LTBP4 (latent transforming growth factor beta binding protein 4)
- MAN1C1 (mannosidase alpha class 1C member 1)
- MAPK8 (mitogen-activated protein kinase 8)
- MARK4 (microtubule affinity regulating kinase 4)
- MCL1 (MCL1 apoptosis regulator, BCL2 family member)
- MDM2 (MDM2 proto-oncogene)
- MX1 (MX dynamin like GTPase 1)
- MZF1 (myeloid zinc finger 1)
- NOL12 (nucleolar protein 12)
- NPM3 (nucleophosmin/nucleoplasmin 3)
- PBX2 (PBX homeobox 2)
- PDPR (pyruvate dehydrogenase phosphatase regulatory subunit)
- PFDN6 (prefoldin subunit 6)
- PIN4 (peptidylprolyl cis/trans isomerase, NIMA-interacting 4)
- PIP5K1A (phosphatidylinositol-4-phosphate 5-kinase type 1 alpha)
- PLAC1 (placenta associated 1)
- PLD2 (phospholipase D2)
- QTRT1 (queuine tRNA-ribosyltransferase catalytic subunit 1)
- RAB6B (RAB6B, member RAS oncogene family)
- RAC3 (Rac family small GTPase 3)
- RAD23B (RAD23 nucleotide excision repair protein B)
- RGS11 (regulator of G protein signaling 11)
- RIBC2 (RIB43A domain with coiled-coils 2)
- RPL10 (ribosomal protein L10)
- RUNX1 (RUNX family transcription factor 1)
- S100A8 (S100 calcium binding protein A8)
- SH3BP2 (SH3 domain binding protein 2)
- SIRT5 (sirtuin 5)
- SKP2 (S-phase kinase associated protein 2)
- SLC5A3 (solute carrier family 5 member 3)
- SLC6A8 (solute carrier family 6 member 8)
- SLURP1 (secreted LY6/PLAUR domain containing 1)
- SRPRA (SRP receptor subunit alpha)
- SRSF5 (serine and arginine rich splicing factor 5)
- STK16 (serine/threonine kinase 16)
- STMN3 (stathmin 3)
- SYK (spleen associated tyrosine kinase)
- TAB1 (TGF-beta activated kinase 1 (MAP3K7) binding protein 1)
- TACSTD2 (tumor associated calcium signal transducer 2)
- THAP3 (THAP domain containing 3)
- TLR2 (toll like receptor 2)
- TTC9 (tetratricopeptide repeat domain 9)
- UNC119 (unc-119 lipid binding chaperone)
- ZNF134 (zinc finger protein 134)
- ZNF287 (zinc finger protein 287)

Down-regulated or lower (100):
- ZNF160 (zinc finger protein 160)
- FAABTP (fatty acid amide binding transmembrane protein)
- ALPK1 (alpha kinase 1)
- LOC150759
- ZNF573 (zinc finger protein 573)
- ZNF721 (zinc finger protein 721)
- CEBPA (CCAAT enhancer binding protein alpha)
- STIM1 (stromal interaction molecule 1)
- CATSPERZ (catsper channel auxiliary subunit zeta)
- SSR3 (signal sequence receptor subunit 3)
- SNTA1 (syntrophin alpha 1)
- ZNF574 (zinc finger protein 574)
- ANP32A-IT1 (ANP32A intronic transcript 1)
- SCAI (suppressor of cancer cell invasion)
- ZNF652 (zinc finger protein 652)
- MAP3K1 (mitogen-activated protein kinase kinase kinase 1)
- B3GALT4 (beta-1,3-galactosyltransferase 4)
- SERPINA5 (serpin family A member 5)
- EPHA2 (EPH receptor A2)
- RFWD3 (ring finger and WD repeat domain 3)
- VCPIP1 (valosin containing protein interacting protein 1)
- BCKDHA (branched chain keto acid dehydrogenase E1 subunit alpha)
- VGF (VGF nerve growth factor inducible)
- ABHD4 (abhydrolase domain containing 4, N-acyl phospholipase B)
- CYP1A1 (cytochrome P450 family 1 subfamily A member 1)
- PRKCE (protein kinase C epsilon)
- EDAR (ectodysplasin A receptor)
- FGL1 (fibrinogen like 1)
- PC (pyruvate carboxylase)
- LARS1 (leucyl-tRNA synthetase 1)
- ERCC4 (ERCC excision repair 4, endonuclease catalytic subunit)
- PRR4 (proline rich 4)
- GUSBP3 (GUSB pseudogene 3)
- CAMK4 (calcium/calmodulin dependent protein kinase IV)
- PRRG4 (proline rich and Gla domain 4)
- TH (tyrosine hydroxylase)
- MVD (mevalonate diphosphate decarboxylase)
- NOD1 (nucleotide binding oligomerization domain containing 1)
- GIT1 (GIT ArfGAP 1)
- ARMC6 (armadillo repeat containing 6)
- XRCC2 (X-ray repair cross complementing 2)
- TGFBR3 (transforming growth factor beta receptor 3)
- FBXW12 (F-box and WD repeat domain containing 12)
- MRPL46 (mitochondrial ribosomal protein L46)
- ATF3 (activating transcription factor 3)
- STAG3L1 (STAG3 cohesin complex component like 1 (pseudogene))
- PRF1 (perforin 1)
- FRMD1 (FERM domain containing 1)
- USB1 (U6 snRNA biogenesis phosphodiesterase 1)
- TPK1 (thiamin pyrophosphokinase 1)
- SLN (sarcolipin)
- DYSF (dysferlin)
- LRRC37A3 (leucine rich repeat containing 37 member A3)
- ABHD18 (abhydrolase domain containing 18)
- GTF2H3 (general transcription factor IIH subunit 3)
- GRB7 (growth factor receptor bound protein 7)
- MSI1 (musashi RNA binding protein 1)
- CD83 (CD83 molecule)
- RALGPS2 (Ral GEF with PH domain and SH3 binding motif 2)
- LOC80054
- SLC47A1 (solute carrier family 47 member 1)
- ARHGDIB (Rho GDP dissociation inhibitor beta)
- FHIP2B (FHF complex subunit HOOK interacting protein 2B)
- TRMT2B (tRNA methyltransferase 2B)
- GNAZ (G protein subunit alpha z)
- ALOX15 (arachidonate 15-lipoxygenase)
- POM121L2 (POM121 transmembrane nucleoporin like 2)
- SLPI (secretory leukocyte peptidase inhibitor)
- SUZ12P1 (SUZ12 pseudogene 1)
- GK3 (glycerol kinase 3)
- BCL2L2 (BCL2 like 2)
- HOXC10 (homeobox C10)
- NALF1 (NALCN channel auxiliary factor 1)
- PLEKHO1 (pleckstrin homology domain containing O1)
- JHY (junctional cadherin complex regulator)
- MED15 (mediator complex subunit 15)
- CYP2R1 (cytochrome P450 family 2 subfamily R member 1)
- GINS4 (GINS complex subunit 4)
- NPR3 (natriuretic peptide receptor 3)
- RCBTB2 (RCC1 and BTB domain containing protein 2)
- ADGRE5 (adhesion G protein-coupled receptor E5)
- ADRA2C (adrenoceptor alpha 2C)
- PTPRE (protein tyrosine phosphatase receptor type E)
- KIAA0894
- EFNA3 (ephrin A3)
- CD82 (CD82 molecule)
- ZNF611 (zinc finger protein 611)
- TUBA3D (tubulin alpha 3d)
- PCDHB3 (protocadherin beta 3)
- CD34 (CD34 molecule)
- ERN2 (endoplasmic reticulum to nucleus signaling 2)
- KLHL28 (kelch like family member 28)
- UBQLN4 (ubiquilin 4)
- CDHR2 (cadherin related family member 2)
- GABRB2 (gamma-aminobutyric acid type A receptor subunit beta2)
- UPK3B (uroplakin 3B)
- ITGA2 (integrin subunit alpha 2)
- LRRC61 (leucine rich repeat containing 61)
- INHBB (inhibin subunit beta B)
- FAM76A (family with sequence similarity 76 member A)
